Gene set: LJP007 A375 24H-doramapimod-10
Species: Homo sapiens
Database: Enrichr library LINCS L1000 Chem Pert
Set type: genes differentially expressed after treatment with a drug or compound
Resource: https://clue.io/

Up-regulated or higher (50):
AGT, ALB, ALOX5, CD300A, CDH6, CHI3L1, CHIC2, COL3A1, CRIP2, CSRP1, CTSS, DDX3Y, DHRS2, DPYD, EIF1AY, EIF4E, EMP2, GUCY1A1, GUSBP3, H2AZ2, HP, HSPB8, ID3, IFI30, IGHM,
IGKV4-1, IGLV2-23, ITM2A, JCHAIN, KDM5D, LHX2, LY96, MAOB, MT1M, NIBAN1, PLBD1, PPP1R3C, PRR7, PTPRC, PXMP2, RBP1, RGS4, S100A8, SERPINA1, SSBP2, TAGLN, TCTN1, TGFBI, TPM1, ZIC1

Down-regulated or lower (38):
COL11A1 CEACAM5 CALB1 PHLDA1 BPHL IGFBP3 CXCL1 CCL5 MTUS1 XIST RRP12 DHCR24 CSNK2A2 GZMB RARRES1 ALDH1A1 DNAJC6 ARG2 CEACAM6 RUNX3 CHAC1 OAT TGM2 MGLL SQSTM1
GABARAPL1 CD74 SMC1A COL10A1 GULP1 EBP IRS2 IGFBP7 NDRG1 DNAJB6 STK39 TUBB2A CCND1
